Set: BRD-U64521890_XMD16-144_A549_24_h_0.04_um
Species: Homo sapiens
Database: Harmonizome dataset LINCS L1000 CMAP Signatures of Differentially Expressed Genes for Small Molecules
Set type: small molecule perturbation
Association: gene-small molecule associations by differential expression of gene following small molecule perturbation
Measurement: gene expression by L1000 assay

Increased expression (56):
1060P11.3, ABAT, ACKR3, AHNAK2, ATP1B1, BAG3, CAPN1, CCNG1, CD36, CDKN1A, COBL, DSP, DUSP14, EGFL6, FAS, FDXR, FOLR1, GADD45A, H2AC6, H2BC5, HACD1, HLA-DQA1, IER5, KCNMA1, LRRN3,
MOK, MYOF, NEU1, NT5E, ORAI3, PEG10, PERP, PHLDA1, PLEKHA5, PLEKHB1, PLK2, PON2, PPL, PRUNE2, RBKS, RFX5, RHOBTB3, RNF128, SESN1, SLC1A1, SORL1, TIMP1, TNFRSF10B, TP53I3, TP53TG1,
TRAPPC3, TRIM22, UGDH, ZDHHC11, ZMAT3, ZNF512B

Decreased expression (42):
- MKI67 (marker of proliferation Ki-67)
- RNASE1 (ribonuclease A family member 1, pancreatic)
- CDH11 (cadherin 11)
- ZWILCH (zwilch kinetochore protein)
- ID3 (inhibitor of DNA binding 3)
- HAL (histidine ammonia-lyase)
- ID2 (inhibitor of DNA binding 2)
- TSPAN8 (tetraspanin 8)
- RAPGEF5 (Rap guanine nucleotide exchange factor 5)
- PMP22 (peripheral myelin protein 22)
- GAL (galanin and GMAP prepropeptide)
- NLRP2 (NLR family pyrin domain containing 2)
- HMGB1 (high mobility group box 1)
- MYH11 (myosin heavy chain 11)
- PRPS2 (phosphoribosyl pyrophosphate synthetase 2)
- TMSB15A (thymosin beta 15A)
- ZDHHC6 (zDHHC palmitoyltransferase 6)
- LAMP5 (lysosome associated membrane protein 5)
- MGAM (maltase-glucoamylase)
- ZBTB18 (zinc finger and BTB domain containing 18)
- CXCL14 (C-X-C motif chemokine ligand 14)
- CLC (Charcot-Leyden crystal galectin)
- TCF4 (transcription factor 4)
- CAMP (cathelicidin antimicrobial peptide)
- SPC25 (SPC25 component of NDC80 kinetochore complex)
- MYBL2 (MYB proto-oncogene like 2)
- GAS1 (growth arrest specific 1)
- TFAP2B (transcription factor AP-2 beta)
- DNASE1L3 (deoxyribonuclease 1L3)
- EIF5A (eukaryotic translation initiation factor 5A)
- MYLK (myosin light chain kinase)
- RARRES1 (retinoic acid receptor responder 1)
- ENC1 (ectodermal-neural cortex 1)
- SATB1 (SATB homeobox 1)
- FAR2 (fatty acyl-CoA reductase 2)
- EXOSC8 (exosome component 8)
- CDH3 (cadherin 3)
- EFHD1 (EF-hand domain family member D1)
- NBL1 (NBL1, DAN family BMP antagonist)
- SKP2 (S-phase kinase associated protein 2)
- CAMK2N1 (calcium/calmodulin dependent protein kinase II inhibitor 1)
- RGS4 (regulator of G protein signaling 4)
